Perturbed factor: HOXA5 (DataSet_01_305)
Species: Homo sapiens
Database: KnockTF
Method: differential expression after knockdown or knockout of a transcription factor or cofactor; direction is not given

Most changed genes, in the source's order (500):
CDH1, DCN, MAL2, ALDH1A3, S100P, EPCAM, DYNLRB1, HOXA5, AKR1C4, PI3, ALOX5AP, S100A14, AOX1, TACSTD2, CYP4V2, DNER, CXCL1, CYP1B1, DSG3, FGFBP1, GNG11, KRT6B, SCG5, CCND2, CD70,
CLDN7, MAPK13, AKR1C3, CLDN1, CA2, ADGRG1, HIPK2, CDH3, MGC87042, ST14, CREB3L2, HES2, GJC2, ITGA10, DUSP23, TAGLN, LRATD2, IFI44L, COBL, KRT16, SPOCK1, DHRS3, MT1X, RNF145, PDPN,
CRB3, TXNIP, AIF1L, CREG1, SPINT2, IRF6, PROS1, CES1, EVI5L, THBS1, SERPINA3, HBEGF, RHPN2, NCOA7, TRIB3, SAMSN1, SOX15, PID1, HSD17B2, ANPEP, GPAM, FLRT3, DECR1, B4GALT5, SLC26A2,
RAB17, FOXO1, SRGN, TNFRSF6B, SVEP1, STMN3, DPYD, FPR1, TNFRSF10A, CXCL8, VCAN, ZNF165, LAMA3, GPRC5A, SOD2, AMTN, FOXQ1, FBXO32, CTSV, GFPT2, CGN, SLC16A3, ADAM19, RAB13, TGM1,
OVOL2, CXADR, MYO5C, PHLDA2, UBE2E2, CAMK2N1, PTP4A1, FOXA1, CPA4, VEGFC, SNORA12, CXCL2, PRSS8, AKR1B1, RAB31, SLPI, MYL9, F12, LGALS7B, DCBLD1, SLC46A3, LMTK3, TDRD7, DBNDD1, MSRB2,
ADORA2B, CPVL, HOOK1, LTBP1, SFN, CBX6, GNG5, SLC22A4, KLK7, MUC1, KLF9, MXD4, LEPROTL1, CAPZA2, JPT2, ROS1, ABLIM3, RRAS, MFGE8, SIPA1L2, ARHGEF16, SLC7A5, SNX10, LAMC1, EPB41L4A-AS1,
ST6GAL1, CHGB, COL8A1, COL7A1, CD9, S100A3, MAP7, MLPH, DDA1, WNT5A, OSBP2, STEAP1, KRT6C, AKR1C2, LOC388564, ISG20L2, SUSD2, GLRX, SLC30A7, SCD5, CBS, CXCL16, CCNA1, H2AC25, CLMP,
SLC7A2, KRT17, FBN2, CKMT1A, ACTG2, MBP, OSBPL5, BCL6, IL7R, PIM1, UHRF1, FLRT2, ARL2, IDH1, ZHX3, ITGA5, ELOVL6, SOX9, IL1B, VMP1, SERPINE1, ARHGDIB, YRDC, CHRNB1, SHISAL1,
S100A16, COL4A2, NOLC1, GJB2, APCDD1L, TMEM106C, SKP1, TNNI2, KATNAL1, TUBB3, TUBB6, NUF2, CYFIP2, MPV17, TCTN1, PLOD2, RRM2, SFRP1, PTPRF, FAM107B, REEP3, KRT6A, KIF5B, NAV1, ACLY,
IFI27L1, IFI27L2, MMP9, KRT15, ZNF358, CPS1, LPAR2, SCARB2, CFB, RPL37, IGFL1, HACD2, PRR15L, RGS17, IDI1, TMEM44, LOX, MYL7, DSC2, GPT2, ACTR3, CPOX, PSAT1, PHGDH, POLR3GL,
FGF2, ADM, NT5DC3, ATAD2, HES6, CYBRD1, SNCA, CCL20, IARS1, TMEM150A, FST, SLC2A1, TGFA, M6PR, FNDC3B, FASN, S100A4, PINK1, FSTL1, COL4A1, EIF4G1, CALM1, PRKAG2, AR, CRTAP,
KRT86, TNFRSF21, SLC38A9, RPL34, NDFIP2, RHOBTB3, TINAGL1, PLAGL2, PTPRM, ANXA3, WDR1, GABARAPL2, INPP4B, SINHCAF, HS3ST3A1, RTN4R, S100A2, HSPA1A, F11R, CCND1, SLC27A2, LGALS7, LPP, LGALS3BP, TNFSF9,
MIDN, E2F2, SNAI2, MRPS18B, HIBADH, CDH2, TARS1, LAGE3, ACO1, GPR161, GALK1, PBX3, SH3YL1, TUBB4B, ANXA8, SLC25A23, NET1, TRIP12, TUBB2A, ATM, GDF15, KCTD9, FAM162A, FERMT2, SPACA6,
F3, IRS2, S100A8, RERG, TMEM158, LCP1, SLC3A2, MALT1, NOMO3, WWC1, PTGES3, RHOBTB2, MREG, GNA13, PFDN6, ARPP19, TNFRSF1A, RPS6KA2, C1RL, HSPA4L, ERMP1, STX3, ARHGAP19, SLC20A1, SERPINE2,
NOP53, PKP2, TFCP2L1, CD82, SLC25A4, CAV2, EXD2, VCL, JMJD8, KRT8, AK1, PERP, DNAJC8, ITGB6, IRS1, INTS7, TUBB7P, EPM2AIP1, DUSP3, RPL26L1, SAA2, YOD1, HRK, PIK3CB, ANXA2P1,
PRSS23, ZNF35, SERPINA1, ACACA, OPN3, STRADB, CIAO2B, SIGIRR, TSPAN1, DKK1, HCFC1R1, KIFC2, CLDN23, CFH, LMNB1, TWIST1, PFN2, TSEN2, MED19, AGTRAP, METRN, GRB2, SCARNA13, ZC3H12A, CA12,
DTWD1, DIPK1A, SAT1, FDPS, CDC42SE2, BMP2, H2AJ, GRHL3, MBD2, IL33R, DAP, IRF9, PPBP, NFIL3, TMOD3, TELO2, FBLN5, POLM, SERINC2, FLNB, RCOR3, CAVIN3, NDC1, ABCA6, MCEE,
BABAM2, PLAU, ADAMTSL4, S100A9, NR2F1, EIF1, DCP2, MOCOS, KLHDC2, TFAP2C, EIF4G3, CYB5A, CDH13, YWHAH, NSUN2, PAPOLA, PGBD5, EZR, P3H2, ACKR1, SF3B3, GSK3B, RRP1, AFAP1L1, SRGAP1,
VAMP8, STAT4, CD59, MOB1A, HNRNPH3, CARD10, ALDH3A1, ZFHX3, IL6, ARHGAP22, HSD17B1, CTDSPL2, RAD21, ARK2C, FGD6, SIDT2, NT5E, SUCLG2, NFKBIZ, MST1, NMU, UBAC2, LETMD1, TERC, SLC71A3P,
ARID5B, PNLIPRP3, CD68, HTRA1, KANK4, HMGCR, CITED2, BAG2, SLC25A37, SULF1, ANAPC13, KDELR3, ABHD17C, SNORD49A, CAV1, POTEE, GLDC, SPRR2D, GPI, TMEM14A, NECTIN3, S1PR3, HSD11B1, JUP, NDUFA7
